Set: Deferiprone
Species: Homo sapiens
Database: Enrichr library LINCS L1000 Chem Pert Consensus Sigs
Set type: genes differentially expressed after treatment with a drug or compound
Resource: https://maayanlab.cloud/sigcom-lincs/#/Download

Up-regulated or higher (248):
AASDHPPT, ABCC5, ABHD2, ABHD3, ADAMDEC1, ADIRF, ADNP, ADSL, AEBP1, AGR2, AGT, AHR, AHSP, AKR7A2, ANKMY2, APOA1, APOE, AQP1, ARL4A, ATP8A1, ATP8B1, ATP9A, BGN, BMP4, BRD1,
CCDC86, CCNE1, CCNE2, CCNF, CD320, CDC20, CDC45, CDCA4, CDH1, CDH11, CDK1, CDKN2A, CDKN2C, CEACAM6, CENPM, CENPU, CEP170, CHPT1, CLEC7A, CLU, COL10A1, COMMD8, CPOX, CR2, CSGALNACT1,
CST3, CXCL10, CXCL11, CXCL14, CXCL2, CXCL3, CXCL9, DCK, DCP2, DCXR, DEFA6, DLC1, DNAJA3, DOCK4, DPP4, DPYSL3, DTL, DUSP6, EEF1A2, EIF3L, ENC1, EPHA3, EPHB2, EPS8, FADS2,
FANCI, FEN1, FGFR3, FIS1, FOXF1, FOXM1, G3BP1, GADD45A, GALC, GALE, GALNT3, GATA3, GCAT, GCH1, GDF15, GINS1, GINS2, GMPR, GNG11, GNPTAB, GPA33, GRAMD4, GREM1, GUCY1A1, HBD,
HIRA, HLA-DQB1, HMGB2, HOXA10, IARS2, ICA1, ICAM2, IFI6, ISG15, JCHAIN, KDELR3, KRT19, LAMP5, LEF1, LGALS3, LRRC17, LSR, LTBP1, LXN, LYL1, MAD2L1, MAF, MAFB, MANSC1, MAP7,
MARCKSL1, MCM5, MCM6, MDK, MERTK, MFAP2, MGRN1, MICAL2, MMP1, MPO, MPST, MSLN, MTCL1, MX1, MYLK, NAV2, NETO2, NME4, NNMT, NOTCH2, NPY, NRGN, NUDT1, NUP50, OLFM4,
OSBPL8, OXCT1, PCLAF, PCMTD2, PDGFC, PDGFRA, PHLDA2, PHYH, PID1, PLEKHF2, PLN, PLS3, PLXNB2, PMP22, POLR3K, PPOX, PRC1, PRDX2, PRR5, RACGAP1, REG1B, REG3A, RGS1, RNASE1, RNASE6,
RNF43, RNF6, RPA3, RRM2, RUBCNL, RXYLT1, SAMSN1, SC5D, SCML1, SCO2, SEC23A, SEH1L, SERPINF1, SFI1, SFRP4, SGK1, SIDT2, SKAP2, SLBP, SLC20A1, SLC25A14, SLC25A37, SLC37A4, SLCO4A1, SMC1A,
SMOX, SMYD3, SNRNP25, SNX10, SOX9, SPARCL1, SPP1, SPTSSA, STXBP2, SUV39H1, TGM2, THAP11, TMEM106B, TMEM131L, TMEM158, TMEM165, TMPO, TMPRSS2, TNC, TOP2A, TPSAB1, TPSB2, TRIB2, TSC22D1, TSPAN13,
TSPAN4, TST, TXNIP, TYMS, UBE2C, UBL3, VCAM1, VRK1, WASHC4, WFS1, WLS, WSB1, YTHDF1, ZBTB18, ZBTB20, ZEB1, ZFP36L1, ZFPM2, ZMIZ1, ZNF586, ZNF589, ZNF652, ZWINT

Down-regulated or lower (247):
ACTA1, ACTC1, ADAMTS5, ADGRG2, ADIPOQ, AFTPH, AGPS, AGTR1, AKR1B10, AKR1C2, AKT3, ALDH1A3, ALDH3B2, ALOX5AP, ANO1, ANXA1, ANXA11, AOX1, ARHGEF3, ARMCX2, ASNS, ASS1, ATXN3, AZGP1, BAMBI,
BCAT1, BCL3, BEX1, BHLHE41, BPHL, BTG3, CA12, CALB1, CALML3, CAPN2, CARMIL1, CD200, CD44, CDKN1A, CGA, CHST3, CLCA2, CLDN10, CLDN8, CLEC2B, CLIP4, COG7, COL15A1, COQ8A, COX7A1,
CP, CRABP2, CRK, CRYAB, CSTA, CSTB, CX3CR1, CXADR, CYB5R2, CYP1B1, CYP24A1, DDB2, DEFB1, DENND1B, DHRS2, DIPK1A, DKK1, DMTF1, DRC9, DZIP1, E2F2, E2F5, ECM1, EFHD1, EGR2,
EHD3, EIF3A, EMX2, EPB41L3, ERMP1, ETHE1, EXOC5, FABP4, FBN2, FBXO11, FBXW7, FCGBP, FGFBP1, FLG, FLNA, FNBP1, FNDC3B, FOXL2, FST, GABRA5, GABRP, GNAI1, GPX4, GSTP1, HACD1,
HEATR1, HIVEP2, HLA-DQA1, HOPX, HSD11B1, HSPA2, HSPB1, HSPB7, HSPD1, IER5, IGFBP2, IGFBP6, IKZF1, IL1A, IL1B, IL2RG, INPP4B, INSR, ITGB1BP1, KDSR, KIF20A, KLF6, KLHL41, KLK10, KLK11,
KLK5, KLK6, KLK7, KLK8, KRT1, KRT14, KRT15, KRT17, KRT2, KRT23, KRT5, KYNU, LAMA2, LAMP3, LPL, LRRFIP1, LTF, LYVE1, MAP4K4, MATN2, MED6, MMP7, MRPS16, MYBPC1, MYO1B,
NDRG1, NEFM, NELL2, NPR3, NRIP3, NTS, NUDT9, OBSL1, ODAM, OGA, OXTR, PBX1, PCOLCE2, PDE4B, PEG10, PEG3, PHKA1, PIP, PMAIP1, PNMA8A, PODXL, PPA1, PPP2R3A, PRAME, PRDX1,
PRL, PRNP, PRSS21, PSAT1, PTHLH, PUF60, RABAC1, RBMS1, RELB, RGS10, RHCG, RPL39L, RPS6KA1, RTN4, RYBP, S100A8, S100P, SASH1, SCEL, SCG5, SCGB1D2, SCGB2A2, SEC61B, SEC62, SERPINA5,
SERPINB2, SERPINB5, SERPINB7, SETBP1, SF3B1, SGPL1, SLC2A5, SLC39A6, SLC6A15, SLC7A11, SLPI, SMARCA1, SNAP25, SORBS2, SPINK5, SPRR3, SRC, TAF9B, TAPBP, TARBP1, TCHH, TCP11L1, TCTA, TENT5A, TFF1,
TGFA, TMEFF1, TMEM45A, TNNT1, TPM2, TPM4, TRAK1, TRO, TSPAN1, TUBA4A, TUSC3, UBE2H, UBFD1, VCP, VDAC2, VLDLR, VTCN1, WIF1, WNT5A, ZBED2, ZIC1, ZNF165
